CPC002 HCC515 24H-api-2-10.0
Homo sapiens, Enrichr library LINCS L1000 Chem Pert

Set type: genes differentially expressed after treatment with a drug or compound
Resource: https://clue.io/

Up-regulated or higher (70):
PMAIP1, JPT2, PROS1, DNAJB5, RETREG2, GAPDH, CLCC1, ATP2B1, FMO5, CD6, EYA2, FAM20B, CCL5, PLS1, S100A13, MNAT1, GRM4, ARHGAP35, MAPKBP1, ACTB, FBXO11, CGREF1, CAMKK2, TMEM97, ALDOA,
FOSL1, LSM14A, ADCY9, AHCYL2, CLPP, ASPH, NMT1, NPRL3, OLFML2B, ALDH9A1, CHRNG, KCNK5, CCDC144A, ATP2C1, SOS2, ELK4, DEFB1, HDAC6, GCAT, AGK, DSP, BHLHE40, ATP6V1C1, EHMT1, IFNAR1,
HSD17B6, GPR161, CEP85, CASP10, AURKB, GAR1, SYNE2, CA4, FUBP1, HRH3, ASMT, EIF1AX, ABCC6, GAP43, CCDC22, HLA-DOA, ACSBG1, FERMT2, CLEC1B, DCTN5

Down-regulated or lower (55):
- ADSS2 (adenylosuccinate synthase 2)
- AMPH (amphiphysin)
- APAF1 (apoptotic peptidase activating factor 1)
- APOE (apolipoprotein E)
- BATF (basic leucine zipper ATF-like transcription factor)
- BTN3A1 (butyrophilin subfamily 3 member A1)
- C6orf62 (chromosome 6 open reading frame 62)
- CACNA1I (calcium voltage-gated channel subunit alpha1 I)
- CCND2 (cyclin D2)
- CDC16 (cell division cycle 16)
- CEP104 (centrosomal protein 104)
- CEP76 (centrosomal protein 76)
- CIAO3 (cytosolic iron-sulfur assembly component 3)
- CLDN7 (claudin 7)
- CPOX (coproporphyrinogen oxidase)
- DFFB (DNA fragmentation factor subunit beta)
- DICER1 (dicer 1, ribonuclease III)
- DUSP3 (dual specificity phosphatase 3)
- EPS8 (EGFR pathway substrate 8, signaling adaptor)
- FRAT1 (FRAT regulator of Wnt signaling pathway 1)
- GGA2 (golgi associated, gamma adaptin ear containing, ARF binding protein 2)
- GK (glycerol kinase)
- GNAI3 (G protein subunit alpha i3)
- GPATCH3 (G-patch domain containing 3)
- H2AC8 (H2A clustered histone 8)
- HUS1 (HUS1 checkpoint clamp component)
- IFNA14 (interferon alpha 14)
- IGF1R (insulin like growth factor 1 receptor)
- ITGA2B (integrin subunit alpha 2b)
- ITGB5 (integrin subunit beta 5)
- KAZN (kazrin, periplakin interacting protein)
- LHFPL6 (LHFPL tetraspan subfamily member 6)
- LINC01565 (long independently transcribed non-coding RNA 1565)
- LOC100499177
- MMP2 (matrix metallopeptidase 2)
- NCK1 (NCK adaptor protein 1)
- NCK2 (NCK adaptor protein 2)
- NEU2 (neuraminidase 2)
- NOP14-AS1 (NOP14 antisense RNA 1)
- NPAS2 (neuronal PAS domain protein 2)
- NPBWR2 (neuropeptides B and W receptor 2)
- NTRK2 (neurotrophic receptor tyrosine kinase 2)
- OXCT1 (3-oxoacid CoA-transferase 1)
- PMP22 (peripheral myelin protein 22)
- POU3F2 (POU class 3 homeobox 2)
- PPBP (pro-platelet basic protein)
- PPP1R7 (protein phosphatase 1 regulatory subunit 7)
- PPP2R5D (protein phosphatase 2 regulatory subunit B'delta)
- PRKACA (protein kinase cAMP-activated catalytic subunit alpha)
- PTK2 (protein tyrosine kinase 2)
- PTPN21 (protein tyrosine phosphatase non-receptor type 21)
- SUB1 (SUB1 regulator of transcription)
- TRAM2 (translocation associated membrane protein 2)
- TRIM2 (tripartite motif containing 2)
- ZNF862 (zinc finger protein 862)
